Gene list: BRD-K54694941
Species: Homo sapiens
Database: Harmonizome dataset LINCS L1000 CMAP Chemical Perturbation Consensus Signatures
Set type: small molecule perturbation
Association: gene-small molecule associations by differential expression of gene following small molecule perturbation
Measurement: gene expression by L1000 assay

Increased expression (188):
PHACTR2, TCP10L3, IGF2BP2, KCTD3, TMEM147-AS1, FUBP3, SLC9A2, MAP1B, C22orf46P, P3H2, ITGB1, OTUD7B, ADGRL4, NR5A2, ASTN1, RASSF2, APOBEC3B, EN1, ALPL, SEZ6L, GIT2, CHST11, S100A7, USP10, PPARGC1A,
INTS3, GLOD4, CACNA2D1, LMO1, WDR1, SLC29A1, CASD1, DXO, MYH9, RIN3, MAP3K1, SMCO4, TGFB2, ACTMAP, COL9A2, ATXN7L3B, GFRA2, TRA2B, CDC7, PIGR, NFATC1, MGAM, ABCA1, SH2B3, RBM14,
CDON, ZZEF1, DTNA, IGFBP4, SYNPO, EPHX2, F12, CA14, NLGN3, SNHG14, FOXE1, PGC, SACS, DRD3, CNGA1, UTF1, CD4, PUS7L, PXDN, MAGEC3, CD177, KPNA4, APP, TIMP4, ENOSF1,
LOC202181, FAM234B, SLC22A3, GLRA1, PTPRZ1, UST, DYSF, ABL1, LIN28A, HMGA2, PTPRJ, FZD7, GLIPR1, ENAH, PLEKHB1, CNN3, GSPT1, SLC4A4, DMXL2, STEAP1B, ZEB1, GBE1, DIAPH2, HCRTR1, MSN,
CCL23, CD1B, APOBEC3A, KDM3B, ITPRID2, NACC2, PBX3, KCNK3, CDH2, ECE1, GRAMD1B, NSUN6, KCNH1, DDX21, CAAP1, HAS2, AQP3, KRTAP5-9, EMILIN2, NCOR1, KRT12, LINC00939, GAST, TTLL12, KCTD15,
SYCP2, CD2AP, HOXB8, COL5A3, NREP, CD1E, DNMBP, JOSD1, SLITRK5, IQSEC2, PRKCA, CTSG, MTARC1, INSRR, MT1HL1, ACAP1, CNNM1, LIN7A, PDE8B, FAM110D, C9orf40, ATXN10, KLHDC8A, GRK6, INPP5K,
ATP4B, PLA2G5, FST, ROR1, KRT24, HSD3B2, CDC42SE1, SBNO1, MYO1C, LRRC75B, GOSR1, CARD9, PSME4, TTC19, P2RX6, VCL, DPYD, PLA2G3, FYB1, MOS, GTF3C4, GGCX, KPTN, RARA, SNU13,
PDE11A, BFSP1, DENND2A, KLF12, FKBP1A, STEAP3, SRSF3, ATP1B3, TMPRSS2, BLM, MAGEA11, KCNE1, GALNT10

Decreased expression (225):
RAE1, HSP90B2P, CBR1, ITGB5, STK25, EMX2, STX1A, TRAPPC6A, COPS8, BLCAP, NDUFA3, LAMP5, NDUFA10, PGR, ARHGEF5, ELOB, FMR1, RASSF7, CLDN3, NUP62, RAB40B, RNF185, ESR1, RTF2, ZNF816,
PDYN, TPM3, BHLHE41, RPL29, TINAGL1, FASTKD2, WNT2, KIF5A, SP110, CEL, IGF1, STK17A, TMEM40, DUSP4, MFF, RAMP1, PAX8, COMMD9, ZNF224, CALHM2, FARP2, SLC35H1, WT1-AS, CLEC11A, PPP1R16B,
PDCD6, ST18, ATP5MC1, SPATA2, GUCY1B1, KLK6, TFPT, ARPP21, SLC30A1, KIF3A, ERG28, LAMTOR2, SCNN1A, GTF3C3, ZSCAN16, AOC1, IL20RA, CCNG2, HOXA11, CHODL, CAMLG, PPP1R7, HMGB3, CDS1, TFCP2,
DCUN1D2, FKBP1B, UBE2V1, PRSS21, UVRAG, RPL19, CEACAM1, NME5, ARL4D, RIMBP2, ST14, IP6K2, ZNF133, TMEM140, SCN3B, SFRP4, ZNF35, HSD17B12, PQBP1, PLLP, MPZL1, HTR1E, CCL20, MMP14, ATP5MG,
TJP3, ZFP36L2, PELO, ASAH1, PRY, ATXN1, STXBP6, CSNK1G1, AIFM1, PLCB1, ZNHIT3, ATP7B, LIG1, GABPB1, PHF20, ZNF264, HTR2B, NT5E, CACNG3, DEFB1, SCD5, MSLN, CD70, TMEM62, YPEL1,
HOXC4, DEPDC1B, PEX11B, EI24, CASP4, APOL2, CP, MYL3, SMARCD2, PLEKHG3, C3, ATP5PO, BDH1, MTFR1, IFT25, ADAM28, NDUFB8, SERPINA1, NHS, EPYC, KLK8, TMEM242, HOXC5, RBBP8, EZH2,
RUNDC3A, RAD9A, HOXB5, CLDN10, CDK5RAP1, NDUFB11, TAS2R13, RFK, MUC5B, L2HGDH, ATP6V1B1, CFI, ZNF124, CCDC7, NDUFA1, LANCL1, PRDX4, PRR5L, ASRGL1, SLC25A38, TFAP2A, VPS41, LIMS3, CDR1, ANO3,
ZNF839, NUDT2, ANAPC5, TFF3, SPTBN2, TNFSF14, ZNF419, TALDO1, FUZ, CCDC30, C1orf174, PSMD13, MUC16, SCAND2P, APOL1, HLA-DOB, ZNF835, SNAP91, TPPP, MOXD1, DDN, IFNA16, H2BC12, PRSS22, PTGS1,
FBXW12, RPS19, CTNNBL1, OR2S2, CLEC2B, DLGAP2, PHB1, RLN1, OGG1, TRIM48, NDUFS6, TM2D1, RCN2, RPS3, ACVR2B-AS1, UQCRQ, BABAM1, ZNF350, ZNF195, NDUFS3, EIF4E2, URGCP, ABHD11, THAP3, PAX2
